# LJP005 HCC515 24H-dovitinib-3.33

Organism: Homo sapiens
Source: Enrichr library LINCS L1000 Chem Pert
Set type: genes differentially expressed after treatment with a drug or compound
Resource: https://clue.io/

Up-regulated or higher (48):
- SLC7A1 (solute carrier family 7 member 1)
- WIF1 (Wnt inhibitory factor 1)
- MTSS1 (MTSS I-BAR domain containing 1)
- EIF2S2 (eukaryotic translation initiation factor 2 subunit beta)
- TSC22D3 (TSC22 domain family member 3)
- IFITM1 (interferon induced transmembrane protein 1)
- LRRC8D (leucine rich repeat containing 8 VRAC subunit D)
- ATF4 (activating transcription factor 4)
- ASS1 (argininosuccinate synthase 1)
- LCN2 (lipocalin 2)
- VEGFA (vascular endothelial growth factor A)
- KRT23 (keratin 23)
- PLCB1 (phospholipase C beta 1)
- PCK2 (phosphoenolpyruvate carboxykinase 2, mitochondrial)
- MTHFD2 (methylenetetrahydrofolate dehydrogenase (NADP+ dependent) 2, methenyltetrahydrofolate cyclohydrolase)
- AKR1C2 (aldo-keto reductase family 1 member C2)
- STC2 (stanniocalcin 2)
- PYCR1 (pyrroline-5-carboxylate reductase 1)
- STXBP1 (syntaxin binding protein 1)
- TPD52L1 (TPD52 like 1)
- FDFT1 (farnesyl-diphosphate farnesyltransferase 1)
- CFB (complement factor B)
- RBCK1 (RANBP2-type and C3HC4-type zinc finger containing 1)
- MME (membrane metalloendopeptidase)
- SHMT2 (serine hydroxymethyltransferase 2)
- GARS1 (glycyl-tRNA synthetase 1)
- ISG15 (ISG15 ubiquitin like modifier)
- XPOT (exportin for tRNA)
- AARS1 (alanyl-tRNA synthetase 1)
- IFI6 (interferon alpha inducible protein 6)
- EPHX1 (epoxide hydrolase 1)
- NUPR1 (nuclear protein 1, transcriptional regulator)
- SNHG32 (small nucleolar RNA host gene 32)
- SLC7A11 (solute carrier family 7 member 11)
- VDAC1 (voltage dependent anion channel 1)
- PSAT1 (phosphoserine aminotransferase 1)
- XBP1 (X-box binding protein 1)
- FOLH1 (folate hydrolase 1)
- SARS1 (seryl-tRNA synthetase 1)
- EIF4EBP1 (eukaryotic translation initiation factor 4E binding protein 1)
- ASNS (asparagine synthetase (glutamine-hydrolyzing))
- EPRS1 (glutamyl-prolyl-tRNA synthetase 1)
- CARS1 (cysteinyl-tRNA synthetase 1)
- TRIB3 (tribbles pseudokinase 3)
- CXCL10 (C-X-C motif chemokine ligand 10)
- CYP4B1 (cytochrome P450 family 4 subfamily B member 1)
- IFITM2 (interferon induced transmembrane protein 2)
- CHAC1 (ChaC glutathione specific gamma-glutamylcyclotransferase 1)

Down-regulated or lower (53):
- CENPU (centromere protein U)
- CXCL8 (C-X-C motif chemokine ligand 8)
- DLK1 (delta like non-canonical Notch ligand 1)
- PRSS3 (serine protease 3)
- RGS4 (regulator of G protein signaling 4)
- PLAT (plasminogen activator, tissue type)
- ALDH1A2 (aldehyde dehydrogenase 1 family member A2)
- TTK (TTK protein kinase)
- SFRP1 (secreted frizzled related protein 1)
- LGALS1 (galectin 1)
- CDC42 (cell division cycle 42)
- INAVA (innate immunity activator)
- SLC5A3 (solute carrier family 5 member 3)
- TOP2A (DNA topoisomerase II alpha)
- CKS2 (CDC28 protein kinase regulatory subunit 2)
- FABP5 (fatty acid binding protein 5)
- PBK (PDZ binding kinase)
- FABP4 (fatty acid binding protein 4)
- DTL (denticleless E3 ubiquitin protein ligase adapter)
- RGS2 (regulator of G protein signaling 2)
- CCL2 (C-C motif chemokine ligand 2)
- MAD2L1 (mitotic arrest deficient 2 like 1)
- NUSAP1 (nucleolar and spindle associated protein 1)
- TGFBI (transforming growth factor beta induced)
- GINS1 (GINS complex subunit 1)
- S100A2 (S100 calcium binding protein A2)
- IL1R2 (interleukin 1 receptor type 2)
- FOSL1 (FOS like 1, AP-1 transcription factor subunit)
- SPRY2 (sprouty RTK signaling antagonist 2)
- ANPEP (alanyl aminopeptidase, membrane)
- EFEMP1 (EGF-like fibulin extracellular matrix protein 1)
- ZWINT (ZW10 interacting kinetochore protein)
- BZW2 (basic leucine zipper and W2 domains 2)
- TNFAIP3 (TNF alpha induced protein 3)
- CDKN2A (cyclin dependent kinase inhibitor 2A)
- GAL (galanin and GMAP prepropeptide)
- PLAU (plasminogen activator, urokinase)
- ARL4C (ARF like GTPase 4C)
- EFNB2 (ephrin B2)
- BIRC5 (baculoviral IAP repeat containing 5)
- GSTP1 (glutathione S-transferase pi 1)
- HOPX (HOP homeobox)
- TMEM255A (transmembrane protein 255A)
- TYMS (thymidylate synthetase)
- MCM5 (minichromosome maintenance complex component 5)
- SUV39H1 (SUV39H1 histone lysine methyltransferase)
- TCF4 (transcription factor 4)
- SPINK5 (serine peptidase inhibitor Kazal type 5)
- RRM2 (ribonucleotide reductase regulatory subunit M2)
- PDGFRA (platelet derived growth factor receptor alpha)
- NEK2 (NIMA related kinase 2)
- CTSC (cathepsin C)
- CCNA2 (cyclin A2)
